# tanespimycin-5914

Organism: Homo sapiens
Source: Harmonizome dataset CMAP Signatures of Differentially Expressed Genes for Small Molecules
Set type: small molecule perturbation
Association: gene-small molecule associations by differential expression of gene following small molecule perturbation
Measurement: gene expression by microarray

Increased expression (99):
- ADCY7 (adenylate cyclase 7)
- BRF2 (BRF2 general transcription factor IIIB subunit)
- BST2 (bone marrow stromal cell antigen 2)
- CACYBP (calcyclin binding protein)
- CASP1 (caspase 1)
- CCDC81 (coiled-coil domain containing 81)
- CCL19 (C-C motif chemokine ligand 19)
- CCNG2 (cyclin G2)
- CD300A (CD300a molecule)
- CKMT2 (creatine kinase, mitochondrial 2)
- CLSTN3 (calsyntenin 3)
- COPG2IT1 (COPG2 imprinted transcript 1)
- CSRP2 (cysteine and glycine rich protein 2)
- DIDO1 (death inducer-obliterator 1)
- DNAJB1 (DnaJ heat shock protein family (Hsp40) member B1)
- DNAJB4 (DnaJ heat shock protein family (Hsp40) member B4)
- DTNB (dystrobrevin beta)
- EDRF1 (erythroid differentiation regulatory factor 1)
- EFNA3 (ephrin A3)
- EGF (epidermal growth factor)
- EWSR1 (EWS RNA binding protein 1)
- EXOC6B (exocyst complex component 6B)
- F2R (coagulation factor II thrombin receptor)
- FAM110B (family with sequence similarity 110 member B)
- FCMR (Fc mu receptor)
- FEZ1 (fasciculation and elongation protein zeta 1)
- FGFR2 (fibroblast growth factor receptor 2)
- FH (fumarate hydratase)
- FLJ42627 (uncharacterized LOC645644)
- FUS (FUS DNA/RNA binding protein)
- GABRB2 (gamma-aminobutyric acid type A receptor subunit beta2)
- GEM (GTP binding protein overexpressed in skeletal muscle)
- GLP1R (glucagon like peptide 1 receptor)
- GM2A (ganglioside GM2 activator)
- H2AC18 (H2A clustered histone 18)
- HERPUD1 (homocysteine inducible ER protein with ubiquitin like domain 1)
- HOXA1 (homeobox A1)
- HPS1 (HPS1 biogenesis of lysosomal organelles complex 3 subunit 1)
- HSPA1L (heat shock protein family A (Hsp70) member 1 like)
- HSPA4L (heat shock protein family A (Hsp70) member 4 like)
- HSPA6 (heat shock protein family A (Hsp70) member 6)
- HSPH1 (heat shock protein family H (Hsp110) member 1)
- HYAL3 (hyaluronidase 3)
- IGL (immunoglobulin lambda locus)
- ING4 (inhibitor of growth family member 4)
- LCOR (ligand dependent nuclear receptor corepressor)
- LMNA (lamin A/C)
- MAP1B (microtubule associated protein 1B)
- MAP4K2 (mitogen-activated protein kinase kinase kinase kinase 2)
- MCL1 (MCL1 apoptosis regulator, BCL2 family member)
- MED16 (mediator complex subunit 16)
- MSMB (microseminoprotein beta)
- MXD4 (MAX dimerization protein 4)
- NECTIN3 (nectin cell adhesion molecule 3)
- NUP54 (nucleoporin 54)
- NUPR1 (nuclear protein 1, transcriptional regulator)
- P4HA2 (prolyl 4-hydroxylase subunit alpha 2)
- PARVA (parvin alpha)
- PGF (placental growth factor)
- PSMB1 (proteasome 20S subunit beta 1)
- RAB3GAP2 (RAB3 GTPase activating non-catalytic protein subunit 2)
- RBFOX1 (RNA binding fox-1 homolog 1)
- REST (RE1 silencing transcription factor)
- RFPL2 (ret finger protein like 2)
- RFPL3 (ret finger protein like 3)
- RGS2 (regulator of G protein signaling 2)
- RIMS2 (regulating synaptic membrane exocytosis 2)
- RNF39 (ring finger protein 39)
- ROCK2 (Rho associated coiled-coil containing protein kinase 2)
- SEMA4A (semaphorin 4A)
- SERPINH1 (serpin family H member 1)
- SH3BGR (SH3 domain binding glutamate rich protein)
- SIRPA (signal regulatory protein alpha)
- SLC1A4 (solute carrier family 1 member 4)
- SLC7A11 (solute carrier family 7 member 11)
- SMAD4 (SMAD family member 4)
- SNAP23 (synaptosome associated protein 23)
- SSPN (sarcospan)
- STYK1 (STY kinase 1)
- TCTN2 (tectonic family member 2)
- THRAP3 (thyroid hormone receptor associated protein 3)
- TNFSF9 (TNF superfamily member 9)
- TNS1 (tensin 1)
- TPP1 (tripeptidyl peptidase 1)
- TRA2A (transformer 2 alpha homolog)
- TSC2 (TSC complex subunit 2)
- TSPAN9 (tetraspanin 9)
- TTLL7 (tubulin tyrosine ligase like 7)
- TUBGCP2 (tubulin gamma complex component 2)
- UNKL (unk like zinc finger)
- UPF3A (UPF3A regulator of nonsense mediated mRNA decay)
- VGF (VGF nerve growth factor inducible)
- ZFAND5 (zinc finger AN1-type containing 5)
- ZKSCAN3 (zinc finger with KRAB and SCAN domains 3)
- ZNF165 (zinc finger protein 165)
- ZNF227 (zinc finger protein 227)
- ZNF329 (zinc finger protein 329)
- ZNF43 (zinc finger protein 43)
- ZZEF1 (zinc finger ZZ-type and EF-hand domain containing 1)

Decreased expression (98):
- A1CF (APOBEC1 complementation factor)
- ADRA2B (adrenoceptor alpha 2B)
- AFAP1 (actin filament associated protein 1)
- ALS2CL (ALS2 C-terminal like)
- ANKH (ANKH inorganic pyrophosphate transport regulator)
- APOBEC2 (apolipoprotein B mRNA editing enzyme catalytic subunit 2)
- BIK (BCL2 interacting killer)
- BRINP2 (BMP/retinoic acid inducible neural specific 2)
- C22orf46P (chromosome 22 open reading frame 46, pseudogene)
- C5AR1 (complement C5a receptor 1)
- CAMTA1 (calmodulin binding transcription activator 1)
- CD8A (CD8 subunit alpha)
- CDK20 (cyclin dependent kinase 20)
- CDK3 (cyclin dependent kinase 3)
- CORO7 (coronin 7)
- CORT (cortistatin)
- CYP1A1 (cytochrome P450 family 1 subfamily A member 1)
- CYP4F11 (cytochrome P450 family 4 subfamily F member 11)
- DEPDC5 (DEP domain containing 5, GATOR1 subcomplex subunit)
- DGCR5 (DiGeorge syndrome critical region gene 5)
- EGFL7 (EGF like domain multiple 7)
- EGR3 (early growth response 3)
- ELAVL2 (ELAV like RNA binding protein 2)
- ENTPD3 (ectonucleoside triphosphate diphosphohydrolase 3)
- ETV4 (ETS variant transcription factor 4)
- FAAP24 (FA core complex associated protein 24)
- FADS2 (fatty acid desaturase 2)
- FER (FER tyrosine kinase)
- FGF22 (fibroblast growth factor 22)
- FJX1 (four-jointed box kinase 1)
- FOXC1 (forkhead box C1)
- FSHB (follicle stimulating hormone subunit beta)
- GFOD1 (Gfo/Idh/MocA-like oxidoreductase domain containing 1)
- GNG13 (G protein subunit gamma 13)
- GPR19 (G protein-coupled receptor 19)
- GRB7 (growth factor receptor bound protein 7)
- H2AC13 (H2A clustered histone 13)
- H3C11 (H3 clustered histone 11)
- HIVEP3 (HIVEP zinc finger 3)
- HOXA4 (homeobox A4)
- HS3ST3A1 (heparan sulfate-glucosamine 3-sulfotransferase 3A1)
- HSF2BP (heat shock transcription factor 2 binding protein)
- ID1 (inhibitor of DNA binding 1)
- IQCE (IQ motif containing E)
- KCNS1 (potassium voltage-gated channel modifier subfamily S member 1)
- KLF10 (KLF transcription factor 10)
- KLF3 (KLF transcription factor 3)
- KPTN (kaptin, actin binding protein)
- L2HGDH (L-2-hydroxyglutarate dehydrogenase)
- LINC03124 (long independently transcribed non-coding RNA 3124)
- MEGF8 (multiple EGF like domains 8)
- MNX1 (motor neuron and pancreas homeobox 1)
- MTHFD2L (methylenetetrahydrofolate dehydrogenase (NADP+ dependent) 2 like)
- MYC (MYC proto-oncogene, bHLH transcription factor)
- NPFFR1 (neuropeptide FF receptor 1)
- NSUN6 (NOP2/Sun RNA methyltransferase 6)
- PALM (paralemmin)
- PARP16 (poly(ADP-ribose) polymerase family member 16)
- PENK (proenkephalin)
- PLA2G4C (phospholipase A2 group IVC)
- POMT2 (protein O-mannosyltransferase 2)
- PRAMEF11 (PRAME family member 11)
- PRB3 (proline rich protein BstNI subfamily 3)
- PRR34 (PRR34 long non-coding RNA)
- RAB3D (RAB3D, member RAS oncogene family)
- RELB (RELB proto-oncogene, NF-kB subunit)
- REM1 (RRAD and GEM like GTPase 1)
- RGS19 (regulator of G protein signaling 19)
- RIBC2 (RIB43A domain with coiled-coils 2)
- RNF122 (ring finger protein 122)
- RPL10L (ribosomal protein L10 like)
- RRAGB (Ras related GTP binding B)
- SIPA1 (signal-induced proliferation-associated 1)
- SLC16A10 (solute carrier family 16 member 10)
- SLC4A3 (solute carrier family 4 member 3)
- SLC66A1 (solute carrier family 66 member 1)
- SMAD7 (SMAD family member 7)
- SPATA2L (spermatogenesis associated 2 like)
- SPRY1 (sprouty RTK signaling antagonist 1)
- TAOK1 (TAO kinase 1)
- TESMIN (testis expressed metallothionein like protein)
- TFF2 (trefoil factor 2)
- TGFBR3 (transforming growth factor beta receptor 3)
- TIMM50 (translocase of inner mitochondrial membrane 50)
- TM4SF5 (transmembrane 4 L six family member 5)
- TMEM158 (transmembrane protein 158)
- TMPRSS4 (transmembrane serine protease 4)
- TNS2 (tensin 2)
- TOR4A (torsin family 4 member A)
- TRMT9B (tRNA methyltransferase 9B (putative))
- TRPV1 (transient receptor potential cation channel subfamily V member 1)
- TSBP1 (testis expressed basic protein 1)
- VIPR1 (vasoactive intestinal peptide receptor 1)
- ZNF250 (zinc finger protein 250)
- ZNF286A (zinc finger protein 286A)
- ZNF365 (zinc finger protein 365)
- ZPR1 (ZPR1 zinc finger)
- ZXDC (ZXD family zinc finger C)
